# Mitoxantrone (dihydrochloride)_J82

Organism: Homo sapiens
Source: Harmonizome dataset Tahoe Therapeutics Tahoe 100M Perturbation Atlas
Set type: drug perturbation
Association: gene-drug perturbation associations by differential expression of gene following drug perturbation
Measurement: gene expression by RNA-seq

Mitoxantrone (dihydrochloride) perturbation in J82 cell line (Tahoe Therapeutics)

Increased expression (100):
- EXT1 (exostosin glycosyltransferase 1)
- TRIO (trio Rho guanine nucleotide exchange factor)
- INTS6 (integrator complex subunit 6)
- ZSWIM6 (zinc finger SWIM-type containing 6)
- DST (dystonin)
- PLOD2 (procollagen-lysine,2-oxoglutarate 5-dioxygenase 2)
- ASAP1 (ArfGAP with SH3 domain, ankyrin repeat and PH domain 1)
- GBE1 (1,4-alpha-glucan branching enzyme 1)
- NAV2 (neuron navigator 2)
- PDLIM5 (PDZ and LIM domain 5)
- FNDC3B (fibronectin type III domain containing 3B)
- ASPH (aspartate beta-hydroxylase)
- ERBIN (erbb2 interacting protein)
- TLE4 (TLE family member 4, transcriptional corepressor)
- MYH9 (myosin heavy chain 9)
- PTK2 (protein tyrosine kinase 2)
- LPP (LIM domain containing preferred translocation partner in lipoma)
- HIVEP2 (HIVEP zinc finger 2)
- HSP90AA1 (heat shock protein 90 alpha family class A member 1)
- SMYD3 (SET and MYND domain containing 3)
- AGAP1 (ArfGAP with GTPase domain, ankyrin repeat and PH domain 1)
- STARD13 (StAR related lipid transfer domain containing 13)
- CRIM1 (cysteine rich transmembrane BMP regulator 1)
- NEDD4L (NEDD4 like E3 ubiquitin protein ligase)
- DCBLD2 (discoidin, CUB and LCCL domain containing 2)
- IMMP2L (inner mitochondrial membrane peptidase subunit 2)
- SMAD3 (SMAD family member 3)
- PICALM (phosphatidylinositol binding clathrin assembly protein)
- RAD51B (RAD51 paralog B)
- MICAL2 (microtubule associated monooxygenase, calponin and LIM domain containing 2)
- VCL (vinculin)
- SLIT2 (slit guidance ligand 2)
- PALM2AKAP2 (PALM2 and AKAP2 fusion)
- LAMC1 (laminin subunit gamma 1)
- PRELID2 (PRELI domain containing 2)
- RUNX1 (RUNX family transcription factor 1)
- MACF1 (microtubule actin crosslinking factor 1)
- DOCK5 (dedicator of cytokinesis 5)
- ABTB2 (ankyrin repeat and BTB domain containing 2)
- HERC4 (HECT and RLD domain containing E3 ubiquitin protein ligase 4)
- VEGFC (vascular endothelial growth factor C)
- PTPRM (protein tyrosine phosphatase receptor type M)
- GALNT18 (polypeptide N-acetylgalactosaminyltransferase 18)
- ATXN1 (ataxin 1)
- EFNA5 (ephrin A5)
- NALF1 (NALCN channel auxiliary factor 1)
- SAMD4A (sterile alpha motif domain containing 4A)
- RIGI (RNA sensor RIG-I)
- WWOX (WW domain containing oxidoreductase)
- FRMD6 (FERM domain containing 6)
- NABP1 (nucleic acid binding protein 1)
- IGF1R (insulin like growth factor 1 receptor)
- SIPA1L1 (signal induced proliferation associated 1 like 1)
- UACA (uveal autoantigen with coiled-coil domains and ankyrin repeats)
- TANC2 (tetratricopeptide repeat, ankyrin repeat and coiled-coil containing 2)
- EGFR (epidermal growth factor receptor)
- PTPRG (protein tyrosine phosphatase receptor type G)
- TBC1D5 (TBC1 domain family member 5)
- BRIP1 (BRCA1 interacting DNA helicase 1)
- MAP4K4 (mitogen-activated protein kinase kinase kinase kinase 4)
- TENM3 (teneurin transmembrane protein 3)
- NRIP1 (nuclear receptor interacting protein 1)
- LRMDA (leucine rich melanocyte differentiation associated)
- JARID2 (jumonji and AT-rich interaction domain containing 2)
- TEAD1 (TEA domain transcription factor 1)
- DENND1A (DENN domain containing 1A)
- PDE4D (phosphodiesterase 4D)
- CALD1 (caldesmon 1)
- EXOC4 (exocyst complex component 4)
- SPOCK1 (SPARC (osteonectin), cwcv and kazal like domains proteoglycan 1)
- EIF4G3 (eukaryotic translation initiation factor 4 gamma 3)
- FHIT (fragile histidine triad diadenosine triphosphatase)
- GLIS3 (GLIS family zinc finger 3)
- PLSCR1 (phospholipid scramblase 1)
- PPP6R3 (protein phosphatase 6 regulatory subunit 3)
- CLIC4 (CLIC family member 4)
- ASCC3 (activating signal cointegrator 1 complex subunit 3)
- HSPH1 (heat shock protein family H (Hsp110) member 1)
- STAT1 (signal transducer and activator of transcription 1)
- AKAP13 (A-kinase anchoring protein 13)
- HSPA8 (heat shock protein family A (Hsp70) member 8)
- MED13L (mediator complex subunit 13L)
- SPATS2L (spermatogenesis associated serine rich 2 like)
- MYCBP2 (MYC binding protein 2)
- ST3GAL3 (ST3 beta-galactoside alpha-2,3-sialyltransferase 3)
- MBNL1 (muscleblind like splicing regulator 1)
- BCAR3 (BCAR3 adaptor protein, NSP family member)
- ABL2 (ABL proto-oncogene 2, non-receptor tyrosine kinase)
- SEPTIN9 (septin 9)
- KLF12 (KLF transcription factor 12)
- CUX1 (cut like homeobox 1)
- ABL1 (ABL proto-oncogene 1, non-receptor tyrosine kinase)
- SEMA3C (semaphorin 3C)
- VPS13B (vacuolar protein sorting 13 homolog B)
- CDKAL1 (CDKAL1 threonylcarbamoyladenosine tRNA methylthiotransferase)
- LMO7 (LIM domain 7)
- RSU1 (Ras suppressor protein 1)
- VMP1 (vacuole membrane protein 1)
- TAS2R14 (taste 2 receptor member 14)
- DYNC1H1 (dynein cytoplasmic 1 heavy chain 1)

Decreased expression (100):
SERPINE1, HLA-B, GAPDH, MT2A, FTL, MT1X, NDRG1, IGFBP3, FN1, B2M, TMSB10, POTEF, FTH1, ABI3BP, ENO1, HSP90B1, DEK, HSPA5, HLA-A, CALR, LDHA, LOC112694756, MARCKS, UGCG, NUCKS1,
PFN1, PTMA, IFI6, TPI1, VIM, TMSB4X, RPL35A, UBC, S100A6, RPS6, CTSD, F3, HLA-E, GNAS, TUBB, P4HB, PDIA3, PABPC1, ADM, GOLGA4, ATP13A3, ARL6IP1, RPL23, PGK1, SEC61A1,
POSTN, RPLP2, EIF4A1, KPNB1, NAMPT, PKM, DLG1, IFITM3, TPT1, RPL12, S100A10, ARFGEF2, YWHAB, ANXA2, LMAN1, MYL12B, UBE2V1, CXCL8, MKI67, BZW1, DDX5, HMGB2, OSMR, EIF1, RPS13,
PTPRF, HMGB1, HSP90AB1, TUBB4B, RPL26, CCNL1, TXNRD1, RPS19, ARPC2, RAD21, EIF4G2, TOP2A, RPL35, AHNAK, IFI27, PLIN2, CBX3, TAGLN2, RPLP1, ZFP36L1, CCDC80, RPL19, SF3B2, KRT7, TUBA1B
